bromocriptine-1925
Homo sapiens, Harmonizome dataset CMAP Signatures of Differentially Expressed Genes for Small Molecules

Set type: small molecule perturbation
Association: gene-small molecule associations by differential expression of gene following small molecule perturbation
Measurement: gene expression by microarray

Increased expression (98):
- LPP (LIM domain containing preferred translocation partner in lipoma)
- FBXO42 (F-box protein 42)
- PLSCR3 (phospholipid scramblase 3)
- DTX4 (deltex E3 ubiquitin ligase 4)
- LDLR (low density lipoprotein receptor)
- DUSP3 (dual specificity phosphatase 3)
- EFNA1 (ephrin A1)
- TMEM161A (transmembrane protein 161A)
- TBCD (tubulin folding cofactor D)
- SAMHD1 (SAM and HD domain containing deoxynucleoside triphosphate triphosphohydrolase 1)
- SSBP3 (single stranded DNA binding protein 3)
- HEY1 (hes related family bHLH transcription factor with YRPW motif 1)
- VPS33A (VPS33A core subunit of CORVET and HOPS complexes)
- WSCD1 (WSC domain sialate O sulfotransferase 1)
- COL5A1 (collagen type V alpha 1 chain)
- RNF43 (ring finger protein 43)
- CABIN1 (calcineurin binding protein 1)
- GPRC5C (G protein-coupled receptor class C group 5 member C)
- COBL (cordon-bleu WH2 repeat protein)
- PCGF2 (polycomb group ring finger 2)
- HMOX2 (heme oxygenase 2)
- DLK2 (delta like non-canonical Notch ligand 2)
- USB1 (U6 snRNA biogenesis phosphodiesterase 1)
- ADA (adenosine deaminase)
- RPL10 (ribosomal protein L10)
- CCDC85C (coiled-coil domain containing 85C)
- P2RX6 (purinergic receptor P2X 6)
- FNBP1 (formin binding protein 1)
- HABP4 (hyaluronan binding protein 4)
- MMP25 (matrix metallopeptidase 25)
- MICALL1 (MICAL like 1)
- LPIN1 (lipin 1)
- LPCAT4 (lysophosphatidylcholine acyltransferase 4)
- MFSD11 (major facilitator superfamily domain containing 11)
- PIGZ (phosphatidylinositol glycan anchor biosynthesis class Z (Gwada blood group))
- NIPAL2 (NIPA like domain containing 2)
- MVK (mevalonate kinase)
- GPR4 (G protein-coupled receptor 4)
- SQLE (squalene epoxidase)
- CDC42EP2 (CDC42 effector protein 2)
- ATPAF2 (ATP synthase mitochondrial F1 complex assembly factor 2)
- STX12 (syntaxin 12)
- ZNF337 (zinc finger protein 337)
- PPIL2 (peptidylprolyl isomerase like 2)
- ASH1L (ASH1 like histone lysine methyltransferase)
- RNASE1 (ribonuclease A family member 1, pancreatic)
- PCSK7 (proprotein convertase subtilisin/kexin type 7)
- ARHGEF5 (Rho guanine nucleotide exchange factor 5)
- INSIG1 (insulin induced gene 1)
- EPHB3 (EPH receptor B3)
- ST3GAL2 (ST3 beta-galactoside alpha-2,3-sialyltransferase 2)
- HEATR6 (HEAT repeat containing 6)
- AKTIP (AKT interacting protein)
- SIGLEC15 (sialic acid binding Ig like lectin 15)
- HP1BP3 (heterochromatin protein 1 binding protein 3)
- ZSCAN26 (zinc finger and SCAN domain containing 26)
- BEX1 (brain expressed X-linked 1)
- COPS7B (COP9 signalosome subunit 7B)
- TFG (trafficking from ER to golgi regulator)
- GRK6 (G protein-coupled receptor kinase 6)
- USP5 (ubiquitin specific peptidase 5)
- TEAD3 (TEA domain transcription factor 3)
- KLF12 (KLF transcription factor 12)
- RGS3 (regulator of G protein signaling 3)
- N4BP1 (NEDD4 binding protein 1)
- LBP (lipopolysaccharide binding protein)
- ARVCF (ARVCF delta catenin family member)
- DCBLD2 (discoidin, CUB and LCCL domain containing 2)
- TSPAN9 (tetraspanin 9)
- SHMT1 (serine hydroxymethyltransferase 1)
- ACBD4 (acyl-CoA binding domain containing 4)
- BMAL1 (basic helix-loop-helix ARNT like 1)
- TP53I11 (tumor protein p53 inducible protein 11)
- CHKA (choline kinase alpha)
- SNAPC2 (small nuclear RNA activating complex polypeptide 2)
- H2BC8 (H2B clustered histone 8)
- SRBD1 (S1 RNA binding domain 1)
- GTF2H3 (general transcription factor IIH subunit 3)
- EPS8L1 (EPS8 signaling adaptor L1)
- SYNGR1 (synaptogyrin 1)
- YJU2B (YJU2 splicing factor homolog B)
- RPL27A (ribosomal protein L27a)
- GBX2 (gastrulation brain homeobox 2)
- GSTZ1 (glutathione S-transferase zeta 1)
- SRGAP2 (SLIT-ROBO Rho GTPase activating protein 2)
- DUSP6 (dual specificity phosphatase 6)
- SLC2A6 (solute carrier family 2 member 6)
- SURF2 (surfeit 2)
- NFATC1 (nuclear factor of activated T cells 1)
- GIT2 (GIT ArfGAP 2)
- PRDX2 (peroxiredoxin 2)
- WRAP53 (WD repeat containing antisense to TP53)
- WHR1 (winged helix repair factor 1)
- AKR1C2 (aldo-keto reductase family 1 member C2)
- KCNQ1 (potassium voltage-gated channel subfamily Q member 1)
- KRT86 (keratin 86)
- NAB2 (NGFI-A binding protein 2)
- YIPF2 (Yip1 domain family member 2)

Decreased expression (100):
- MAGT1 (magnesium transporter 1)
- BMS1 (BMS1 ribosome biogenesis factor)
- RNF167 (ring finger protein 167)
- MAD2L1 (mitotic arrest deficient 2 like 1)
- SNAI2 (snail family transcriptional repressor 2)
- DPYD (dihydropyrimidine dehydrogenase)
- PRELID3B (PRELI domain containing 3B)
- ZNF217 (zinc finger protein 217)
- ASCC1 (activating signal cointegrator 1 complex subunit 1)
- RNF11 (ring finger protein 11)
- ISCU (iron-sulfur cluster assembly enzyme)
- KATNBL1 (katanin regulatory subunit B1 like 1)
- APPL1 (adaptor protein, phosphotyrosine interacting with PH domain and leucine zipper 1)
- RPL23AP32 (ribosomal protein L23a pseudogene 32)
- COMMD10 (COMM domain containing 10)
- NEDD8 (NEDD8 ubiquitin like modifier)
- SLC50A1 (solute carrier family 50 member 1)
- USP8 (ubiquitin specific peptidase 8)
- NOL6 (nucleolar protein 6)
- CDC73 (cell division cycle 73)
- NRSN2 (neurensin 2)
- EMC2 (ER membrane protein complex subunit 2)
- NSMF (NMDA receptor synaptonuclear signaling and neuronal migration factor)
- MOCS2 (molybdenum cofactor synthesis 2)
- DCTN4 (dynactin subunit 4)
- NAA16 (N-alpha-acetyltransferase 16, NatA auxiliary subunit)
- UBXN2B (UBX domain protein 2B)
- SELP (selectin P)
- CCNP (cyclin P)
- TRMT11 (tRNA methyltransferase 11)
- ANXA2P3 (annexin A2 pseudogene 3)
- WARS2 (tryptophanyl tRNA synthetase 2, mitochondrial)
- SERPINB2 (serpin family B member 2)
- ACSF2 (acyl-CoA synthetase family member 2)
- POLE3 (DNA polymerase epsilon 3, accessory subunit)
- NEMF (nuclear export mediator factor)
- CSGALNACT2 (chondroitin sulfate N-acetylgalactosaminyltransferase 2)
- FAM8A1 (family with sequence similarity 8 member A1)
- TVP23B (trans-golgi network vesicle protein 23 homolog B)
- EIF1B (eukaryotic translation initiation factor 1B)
- PRCC (proline rich mitotic checkpoint control factor)
- BFAR (bifunctional apoptosis regulator)
- DMXL1 (Dmx like 1)
- ABI1 (abl interactor 1)
- HAS2 (hyaluronan synthase 2)
- MEX3C (mex-3 RNA binding family member C)
- MBD5 (methyl-CpG binding domain protein 5)
- SNAPC1 (small nuclear RNA activating complex polypeptide 1)
- MORC3 (MORC family CW-type zinc finger 3)
- THYN1 (thymocyte nuclear protein 1)
- TGIF1 (TGFB induced factor homeobox 1)
- ATP8B1 (ATPase phospholipid transporting 8B1)
- PLEKHF2 (pleckstrin homology and FYVE domain containing 2)
- ZBTB11 (zinc finger and BTB domain containing 11)
- NUP42 (nucleoporin 42)
- NUCB2 (nucleobindin 2)
- IFT57 (intraflagellar transport 57)
- AIRIM (AFG2 interacting ribosome maturation factor)
- NFS1 (NFS1 cysteine desulfurase)
- KCTD3 (potassium channel tetramerization domain containing 3)
- ACAP2 (ArfGAP with coiled-coil, ankyrin repeat and PH domains 2)
- KIF20B (kinesin family member 20B)
- CHPF (chondroitin polymerizing factor)
- NIP7 (nucleolar pre-rRNA processing protein NIP7)
- SLC25A24 (solute carrier family 25 member 24)
- TMEM242 (transmembrane protein 242)
- HSPA4L (heat shock protein family A (Hsp70) member 4 like)
- LTN1 (listerin E3 ubiquitin protein ligase 1)
- HACD3 (3-hydroxyacyl-CoA dehydratase 3)
- PI4KA (phosphatidylinositol 4-kinase alpha)
- SDHAF3 (succinate dehydrogenase complex assembly factor 3)
- POTEKP (POTE ankyrin domain family member K, pseudogene)
- PAK1IP1 (PAK1 interacting protein 1)
- RPS17P5 (ribosomal protein S17 pseudogene 5)
- ECT2 (epithelial cell transforming 2)
- MSX1 (msh homeobox 1)
- APEX2 (apurinic/apyrimidinic endodeoxyribonuclease 2)
- RBBP5 (RB binding protein 5, histone lysine methyltransferase complex subunit)
- NAA50 (N-alpha-acetyltransferase 50, NatE catalytic subunit)
- PIK3C2B (phosphatidylinositol-4-phosphate 3-kinase catalytic subunit type 2 beta)
- UBA2 (ubiquitin like modifier activating enzyme 2)
- SKIC2 (SKI2 subunit of superkiller complex)
- PARG (poly(ADP-ribose) glycohydrolase)
- NEIL3 (nei like DNA glycosylase 3)
- PCOLCE2 (procollagen C-endopeptidase enhancer 2)
- AIDA (axin interactor, dorsalization associated)
- MEAF6 (MYST/Esa1 associated factor 6)
- ADAMTS1 (ADAM metallopeptidase with thrombospondin type 1 motif 1)
- TRMT2B (tRNA methyltransferase 2B)
- CTSC (cathepsin C)
- TUBA3D (tubulin alpha 3d)
- FZD6 (frizzled class receptor 6)
- GSTM5 (glutathione S-transferase mu 5)
- CD53 (CD53 molecule)
- FPGT (fucose-1-phosphate guanylyltransferase)
- TRIP12 (thyroid hormone receptor interactor 12)
- SIRT7 (sirtuin 7)
- BCL2A1 (BCL2 related protein A1)
- CXCL6 (C-X-C motif chemokine ligand 6)
- KIF3B (kinesin family member 3B)
